Insoluble Proteins In The Brains Of WT Mice PMID31138642
Homo sapiens, Enrichr library HDSigDB Human 2021

Study: PMID:31138642
Set type: gene signatures collected for Huntington's disease research
Resource: https://www.hdinhd.org/

Genes (39):
- HMOX2 (heme oxygenase 2)
- OMP (olfactory marker protein)
- RPTOR (regulatory associated protein of MTOR complex 1)
- PAG1 (phosphoprotein membrane anchor with glycosphingolipid microdomains 1)
- SLK (STE20 like kinase)
- GRM2 (glutamate metabotropic receptor 2)
- CNPY2 (canopy FGF signaling regulator 2)
- EIF3F (eukaryotic translation initiation factor 3 subunit F)
- TSPAN2 (tetraspanin 2)
- BLVRA (biliverdin reductase A)
- AIP (AHR interacting HSP90 co-chaperone)
- OGA (O-GlcNAcase)
- SERPINA3 (serpin family A member 3)
- LAMTOR4 (late endosomal/lysosomal adaptor, MAPK and MTOR activator 4)
- ANKRD63 (ankyrin repeat domain 63)
- THNSL1 (threonine synthase like 1)
- CHMP5 (charged multivesicular body protein 5)
- MCCC2 (methylcrotonyl-CoA carboxylase subunit 2)
- TMSB4X (thymosin beta 4 X-linked)
- RGS14 (regulator of G protein signaling 14)
- SCG2 (secretogranin II)
- VAMP1 (vesicle associated membrane protein 1)
- PAK3 (p21 (RAC1) activated kinase 3)
- DCAF7 (DDB1 and CUL4 associated factor 7)
- MPI (mannose phosphate isomerase)
- IARS2 (isoleucyl-tRNA synthetase 2, mitochondrial)
- RGS20 (regulator of G protein signaling 20)
- ERGIC1 (endoplasmic reticulum-golgi intermediate compartment 1)
- SLC6A7 (solute carrier family 6 member 7)
- ALDH9A1 (aldehyde dehydrogenase 9 family member A1)
- CUL5 (cullin 5)
- PRKCE (protein kinase C epsilon)
- PAK2 (p21 (RAC1) activated kinase 2)
- TBK1 (TANK binding kinase 1)
- SYNPR (synaptoporin)
- SRM (spermidine synthase)
- GAK (cyclin G associated kinase)
- EHD4 (EH domain containing 4)
- APOOL (apolipoprotein O like)
